Organism: Homo sapiens
Source: Enrichr library Sciplex Drug Perturbation Signatures 2025
Set type: genes differentially expressed after treatment with a drug or compound
Resource: https://jaspar.elixir.no/

Up-regulated or higher (499):
ATG13, XPO5, CDKAL1, RTN4, TRIM37, MIDEAS, FOXK1, LIMD1, GABRE, SINHCAF, EIF4G3, TNKS, AP2A1, MMP12, NIPSNAP2, ASPM, TNKS2, RPS29, MAVS, IGSF1, ATXN7, FANCA, KARS1, HSPA5, STK24,
NRXN3, RGS20, SF3B1, FTL, STK40, DYNC1LI2, UBE2L3, TPM3, CDCP1, SNX25, UBR4, LTBP4, FOSL1, ELAVL1, MYH10, RELN, SMARCC1, BRIX1, SPATS2L, MCM10, SYNRG, LIMA1, LRSAM1, CAPZA1, ATP2B4,
ENOX2, ARID5B, TCERG1, KRT8, NVL, PNPT1, TIMM23B, MAML2, KYNU, SKP1, UBE2R2, ATRX, PLAGL1, CKAP2L, ANGPTL4, TMEM267, EXOC4, SBNO1, ZBTB35, TKT, CHPT1, AGO3, CLASP2, DYNC2I1, SRMS,
SARS2, CYFIP1, MYO18B, SUPT16H, CORO1C, MKI67, RAB10, ZFAND6, TBX18, CCT3, PLEC, BIRC6, KDM7A, TMOD1, RAB2A, TNPO2, TMEM192, TMEM59, THRAP3, TM9SF3, USP20, DLGAP4, SLC6A6, SECISBP2L, IGF2BP1,
WDR36, SSR2, SAE1, ABL2, ZNF280B, ITGAV, ICE2, ZRANB2, EMC1, FMNL3, PDIA6, EP300, ISG20L2, ZFPM2, RC3H2, ZZZ3, ASXL2, REPS1, NF1, LRRFIP2, R3HDM2, PIK3CB, PUM1, FAM193B, ADAR,
TMEM164, PPP2R1B, SGO2, NUP153, MARK2, AMFR, HADHA, PAFAH1B1, NOLC1, CHD1, SRSF4, ST6GAL1, SNX29, DNAJC5, TFB2M, SERINC1, MINK1, TARS1, RPL27, SUSD6, AURKAIP1, PRKAR2B, AP3B1, VCP, ZKSCAN1,
RAP1B, FOXJ3, PRKN, DIDO1, RBFOX2, VPS26C, AKAP10, XPNPEP3, TBC1D8, KHDRBS1, ARL5A, FLVCR1, CENPK, ARHGAP24, KDM5B, GLO1, CEP162, CLIP2, USP49, SNX1, CDCA2, SQSTM1, UBE2K, SLC20A2, PPP6R3,
INSIG1, WDR45, RPL15, PPP1CA, OAT, AAK1, TMEM217, CLIC2, RPL10A, CREB3L2, VPS72, ODR4, ZSCAN5A, CDH12, HSPA9, METAP2, RPL32, OLA1, CSTPP1, ZMYND8, POLR3G, YWHAE, CDK6, PDPK1, HS2ST1,
FNBP4, PPIA, MDM4, ARIH2, ARL8B, SNRNP70, POFUT1, STX12, PML, TBCE, DDX6, RPS14, PPP6C, NRIP1, ZNF652, ATP6V0E1, NDUFV1, NCOA1, TNFRSF1A, HBA1, TBL1X, CIAO1, VRK2, HSDL2, DENR,
PTPN7, LIMS1, SNAP29, TIMP1, DENND1B, RPL7L1, RABL6, ASCC2, NMT1, COX7C, COLGALT1, SLC38A2, CENPF, SENP6, EIF4G1, REXO4, CAMKMT, TAF12, AEBP2, TAMM41, SPIDR, SLC25A21, SLC44A5, LASP1, ERBIN,
NOL10, PTBP3, LONP2, RB1CC1, NCOA3, NEK7, COPE, ARHGAP6, EGLN3, ILF3, KATNIP, UQCC1, PTK2B, NFIA, TOP1, DCAF16, RPS8, SORBS1, SIN3A, STRIP2, KLHL18, CD53, TUBB, RPS13, UBE2H,
TNRC18, SPATS2, RSRC2, TALDO1, SAMD4A, CALR, PTK2, PSMD5, TGFB1, RBM25, MAP4K4, PAPOLG, MPZL1, ANKRD28, ZNF609, AZIN2, HNRNPR, DLK1, ARIH1, ACTG1, ZNF266, PIGL, EXPH5, PPM1H, SEC24D,
PIGM, IQGAP2, HSPA4, INO80D, SCMH1, SYVN1, SESN1, PIK3CA, PHIP, DCAF17, VPS53, SATB2, MTMR4, CLIP1, CD81, ADGRV1, COG5, KDM5C, ADNP2, VARS1, USP14, EPHB6, SERBP1, AGAP1, PRKCA,
FLT1, RCOR1, CCNY, PCSK6, EXOC3L2, DPP9, ITPKC, MRPL13, NOP58, TCEA1, GATAD2B, RPL7, TPM4, PRKCB, CDK5RAP1, MITD1, RUVBL2, HYCC1, REV1, MACROH2A1, DNAJC6, LPIN2, GSE1, LMNA, CPSF1,
KMT2A, RINT1, POTEF, YWHAB, SEMA4B, NEMF, E2F3, FLNA, PTH2R, UBE2Q2, POLR2E, ESCO1, CCDC91, PRKDC, TTI1, RAB1A, STAU1, ATP5MC1, IQGAP1, CCNT1, KEAP1, TTBK2, ZFP36L1, ARTN, ANLN,
PITPNA, BAG6, ARHGAP21, LDLR, TAOK3, HMMR, PWP1, GAPDH, GLE1, PGRMC2, DTL, ITM2B, TMEM64, BICD1, LITAF, HBG1, ENO1, RNF168, GOLPH3, BRWD1, COX19, PARN, RPS18, NFAT5, SMURF2,
RPS23, FRMD3, SCFD2, RPLP1, U2SURP, DNAH14, WASF2, VPS9D1, YIF1B, SHLD1, UBTF, NDUFAF2, ACADVL, ZZEF1, DENND4C, POLA1, CREB5, TGFBR3, RBM15, ARID1B, UCK2, CBFA2T2, PLIN3, CCT4, ACYP2,
NDUFB7, IKZF1, VIRMA, UBP1, SUN2, DHDDS, AHDC1, TNFRSF10B, TNK2, PARD3B, PPP5C, LMO2, DHX57, PRRC2C, MYO9B, KDELR1, RNASET2, LOC112694756, SLC25A37, SLMAP, CDK12, SAAL1, ODF2, FAU, TUT4,
BACH2, LRRC47, TANGO2, LYPLA1, MACO1, GABRG3, KIAA1143, NDUFV3, BTAF1, FGGY, COG7, GLYR1, DNMT3B, TEX2, GTF2H5, HP1BP3, TAF1, GRB2, CTSH, RPS2, HIRA, RNF2, BCAS3, TCF7L2, NSMCE2,
DHX9, GMPS, NPM1, CRY1, PTTG1IP, WDR4, MUSK, HBG2, VPS41, AQR, WDR43, MDC1, RPL37A, MPHOSPH10, NUP98, DDIT4, TASP1, LRP10, AREG, ERP29, EEF1A1, XPO1, RAB33B, CYB5B

Down-regulated or lower (498):
AAGAB AARS1 ABCB7 ABCC5 ABL1 ABO ACAP2 ADAMTS3 ADARB1 AGO2 AHCYL2 AKAP11 AKR1A1 ALDH1A2 ALG8 AMBRA1 ANK3 ANKIB1 ANKLE2 ANKRD11 ANKRD12 ANKRD17 ANTXR2 ANXA2 AP2B1
ARFGEF1 ARL15 ATAD2 ATAD5 ATF7IP2 ATG10 ATP2C1 AVL9 BAZ1B BCAP29 BCL2L1 BCOR BHLHE40 BMPR1A BMPR2 BPTF BRAF BRCA1 BRD4 BRIP1 BTBD7 BUB1B CAPRIN1 CATSPER2 CATSPERB
CBFA2T3 CCAR1 CCDC47 CCM2 CCND3 CDC25C CDC42BPA CDC42SE2 CDK8 CDR2 CELF1 CELF2 CENPE CENPN CENPO CENPP CEP192 CEP57L1 CEP83 CEP85 CERT1 CFAP20DC CFAP97 CHD6 CHST11
CHST12 CLTA CMIP CNTNAP2 COA1 COA7 COG6 COLGALT2 COMMD10 COPB1 CPED1 CPSF7 CSPP1 CTDSPL2 CYTH3 DAND5 DCAF6 DDX46 DENND1A DENND5A DGCR2 DHX15 DIAPH3 DLGAP3 DNAJC7
DNM2 DNMT1 DSCAM DTNBP1 DUT DYNC1H1 EEA1 EEF2 EIF2A EIF2AK2 EIF4B ELOVL6 ENOSF1 ENSA EPB41L2 EPB41L5 EPRS1 EPS15 ERC1 ERCC8 FAF2 FAM13B FAM193A FANCI FBH1
FBXL17 FBXL20 FBXO28 FBXO42 FBXW11 FCHSD2 FDPS FGF13 FNBP1 FNDC3A FNDC3B FOXP1 FTO FUBP3 FZR1 GABPB1 GABRA3 GALM GATAD2A GCC2 GCLM GDA GDNF GFOD1 GFPT1
GIPR GLMN GNA12 GOLGA4 GOLM2 GPBP1 GSTCD GTF3C2 GULP1 H2BC11 H2BC15 H4C3 HADHB HERC1 HERC4 HIP1 HMGCR HNRNPA2B1 HNRNPC HNRNPD HOOK3 HSP90B1 HSPH1 IARS1 IGF1R
IGF2BP3 IGF2R IMMP2L IMMT INTS8 IPO7 ITCH JAK1 KANSL1 KCMF1 KDM3B KDM5A KIAA0319L KIAA1328 KIDINS220 KIF13A KIF15 KIF2A KIF4A KLHL22 KMT2C LAMTOR1 LARP1 LCMT1 LDLRAD3
LIN28B LIN54 LIN9 LRP12 LRPPRC LRRC69 LUC7L MAD1L1 MAP2K1 MAP4K3 MARCHF3 MARCHF6 MARK3 MBD4 MBD5 MBNL1 MECP2 MED13 MED13L MED25 MEF2C MEIOB MEIS2 MELK METTL8
MFSD11 MIA3 MIPOL1 MIS18BP1 MMAB MMS22L MOB3B MORF4L1 MRPS18B MRTFB MRTO4 MTHFR MTO1 MVD MYB MYLIP MYO1D MZT2B NAP1L1 NBAS NCOA2 NDFIP1 NEMP1 NFATC2 NGLY1
NIBAN1 NLK NLRP1 NMT2 NOP2 NR2C2 NRDC NUBP2 NUFIP2 NUP107 OGT OSBPL6 OTUD7B OXR1 P4HB PCDH9 PCED1B PCM1 PDE3B PDLIM5 PDS5A PDSS2 PEAK1 PHACTR2 PHACTR4
PHF19 PHF21A PHF3 PI4KA PIAS1 PICALM PIP5K1C PKIB PKN2 PKN3 PLA2G12A PLCL1 PLEKHA5 PPA2 PPP1R9B PPP2R5E PPP6R2 PRKAA1 PRKCSH PRPF3 PRPSAP1 PRRC2B PSMD1 PSMD14 PSME4
PSPC1 PTCD3 PTGES3 PTP4A2 PTPN1 PUS7 R3HCC1L RAB11FIP1 RABGAP1L RAD51B RANGAP1 RAP1GDS1 RB1 RBBP6 RBL2 RBM10 RBM17 RBM28 RBM47 RBMX RC3H1 RERE REV3L RFX2 RFX3
RFX7 RHOBTB3 RICTOR RNF103-CHMP3 RNF138 RNF145 RNF157 RORA RPL23A RPL28 RPL7A RPS12 RPS3 RPS5 RPS6 RPS6KA3 RPTOR RREB1 RRP36 RSL24D1 RTF1 RUFY2 SAFB SAMSN1 SBF2
SCARB1 SCARB2 SCFD1 SCN9A SDCCAG8 SEC24B SEC63 SELENOI SENP5 SEPTIN6 SEPTIN9 SERGEF SERTAD2 SETD2 SFPQ SFXN1 SGMS1 SHPRH SIK3 SIL1 SIRAL2 SKAP2 SKI SKIC3 SLAIN2
SLC25A12 SLC2A3 SLC31A1 SLC35E1 SLC38A1 SLC3A2 SLC44A2 SMARCA2 SMARCAD1 SMCHD1 SMYD3 SND1 SNX9 SORCS1 SOS2 SOX5 SOX6 SPAG9 SPG11 SPPL3 SPRED1 SPTAN1 SRPK1 SRPK2 SSBP3
SSH2 STAT3 STAT5A STAT5B STAU2 STRBP STT3A STT3B STXBP4 STXBP5 SUCLG2 SUPT3H SUPT6H SZRD1 TAF15 TAF3 TAFA2 TANC2 TASOR2 TBCK TCF25 TDG TENT2 TET1 TFCP2
TFR2 THADA TIAM2 TLK2 TMC6 TMEM116 TMEM131 TMEM131L TMEM135 TMEM165 TMEM168 TNIK TNPO3 TNRC6A TNRC6B TOP2A TPST2 TRA2A TRAP1 TRIM24 TRIM27 TRIM4 TRPM7 TSLIG1 TSPAN14
TTC17 TTC21B TTC28 TUG1 TXNRD2 UBA2 UBAC1 UBE2G2 UBE3D UBXN2A UIMC1 URI1 USP24 USP32 USP34 USP47 UXT VCL VHL VMP1 VPS13D VPS39 VRK1 VTI1A VWA8
WAPL WASL WDR20 WDR26 WDR7 WDR70 WRN WWOX XKR3 XPR1 XRCC5 XRN2 YES1 YY1 ZC3H15 ZHX3 ZMPSTE24 ZNF282 ZNF292 ZNF638 ZNF644 ZNF785 ZNF800

Gene list: K562 SODIUM PHENYLBUTYRATE 100NM 24H
